Organism: Homo sapiens
Source: Harmonizome dataset Tahoe Therapeutics Tahoe 100M Perturbation Atlas
Set type: drug perturbation
Association: gene-drug perturbation associations by differential expression of gene following drug perturbation
Measurement: gene expression by RNA-seq

Increased expression (100):
HMGA2 LAMB3 HSP90AB1 ITGA2 RPS3 SRRM2 KMT2C RPS12 PPFIBP1 ATXN1 RNF43 PRRC2C SREK1 NFKBIA NFAT5 GARS1 DSCAM COG5 PCNX1 AREG MTDH MDM2 HERC4 KDM6A NCKAP1
KDM4B YWHAZ RPL26 SLCO1B3 SEPTIN9 GBE1 HSP90AA1 NEBL MLLT10 RPL18 KTN1 FLNA TSC22D2 RPL37A BNIP3L TES BAZ1B STRN3 ANKRD11 SFPQ ANKRD12 FLOT1 NUP58 GOLGA4 TRPM7
CAMTA1 RPS6KA3 PUM2 SFXN1 SNX13 EVA1C SLTM NBAS KLC1 YAP1 WDFY3 OGA HNRNPU EREG PDE4B MAP2K3 ZFAND3 BTAF1 ALCAM RBPJ ITFG1 PSMD14 PRELID2 OGT FHL2
TMF1 SRSF11 CPEB2 FOXJ3 UBQLN1 CNOT4 KDM3A SEPTIN2 PPP4R3A PLEKHG1 P4HA1 MARK3 SLMAP HERC3 DDB2 ADGRA3 ANO6 NCEH1 FNBP1L MYO6 CDC42BPA PFKP JMJD1C EIF3A EIF5

Decreased expression (100):
GAPDH, HSPA5, CD55, PABPC1, ACTG1, PHLDA1, LMO7, IMMP2L, IER3, UBC, IGFBP3, RPS6, PTMA, GPRC5A, RPS23, SERINC5, EGR1, RPL34, GDF15, RPL8, S100A10, ANXA1, ITPRID2, EEF2, HDAC2,
MT1X, TMSB10, HILPDA, HSPD1, LOC112694756, DIAPH2, GLG1, SERPINB1, FN1, HSP90B1, CMSS1, TPT1, RPLP0, FTH1, NDRG1, SCD, RPS24, ATP5F1B, YBX1, BAMBI, VCL, RPL35A, TXNIP, RPS15, ZBTB7C,
SLC2A1, JARID2, ACTN4, EFNA5, GMDS, FOXO1, LDHA, TANC1, S100A9, CANX, H1-0, HMGB1, ARF1, TUBB, RPL32, KRT8, SF3B2, ASPH, DSPP, POTEF, PDE4D, BCL2L1, YOD1, AOPEP, CD36,
RPS5, RREB1, PDIA4, ZC3HAV1, EIF4A2, IARS1, H3-3B, RSL1D1, RPS11, GAREM1, INSIG1, CAMKMT, MYO5B, DEK, RPL4, TRAF3, ARHGEF12, RHOA, KLF3, FTL, ZFP36L1, DSG2, NFIA, HPGD, ZNRF3

Gene list: Ralimetinib dimesylate_SW48
Ralimetinib dimesylate perturbation in SW48 cell line (Tahoe Therapeutics)
